# MTOR knockdown 96h MCF7

Organism: Homo sapiens
Source: Enrichr library L1000 Kinase and GPCR Perturbations
Set type: genes differentially expressed after knockdown, knockout, mutation or overexpression of the named gene
Resource: https://clue.io/

Up-regulated or higher (300):
AAK1, ADAMTS20, ADRA1A, AFDN, AFF2, AKAP9, AMELX, ANKMY1, ANKRD27, ANKS1B, ANP32A-IT1, ARMC9, ASB1, ASXL1, ATG16L1, ATRX, ATXN7L1, BCL2L14, BRD1, BRD7P3, BTC, BTF3, BTN2A2, C2orf72, C9ORF38,
CAMK2B, CARF, CCDC30, CCDC33, CCDC40, CCDC57, CCN4, CCNK, CCNT2, CD22, CDC14A, CDK20, CEP162, CHRM3, CMKLR2, CNOT2, CNOT4, CNTNAP3B, COL19A1, COPE, CP, CXCR5, CYP2A7P1, CYSLTR1, DCAF13,
DCUN1D1, DDR1-DT, DDX21, DELEC1, DLGAP1, DMWD, DRC8, EDA, EDRF1, EEF1G, EGOT, EHMT2, EMC2, ENY2, EPB41L5, EPHA5, EPO, EPS15L1, ERC1, ESF1, EXO5, EXOSC1, F7, FAM224A, FCRL2,
FDFT1, FFAR3, FGF22, FICD, FLJ20712, FLJ21369, FMOD, FOCAD, FOXL1, FOXN3-AS2, GARRE1, GBF1, GEMIN7, GFM1, GNL3, GON4L, GPR45, GPR6, GRIA3, GRM7, GTF3C2, H2BC14, H2BC4, H2BC7, H3-4,
HEMK1, HIF3A, HIGD1B, HLA-DRB4, HNRNPA3P1, HOXA2, HOXB8, HOXC13, HR44, HSPA1L, IFNA10, IFNA2, IFT54, IL11RA, IL1RAPL1, ILF3, ITGB1, JADE3, KCNA4, KCNH6, KIF13A, KLHL35, KRT19P2, KRT8, L3MBTL1,
LHCGR, LILRA1, LINC00588, LOC100130331, LOC100287483, LOC257152, LOC730101, LPA, LPAL2, LRTM1, LSM6, MACF1, MAP2K5, MAST1, MCF2, MED25, MGAT5, MIP, MMS19, MRM1, MROH9, MRPL35, MRPS18C, MTNAP1, MYEF2,
MYF5, MYH8, N4BP2L2, NDUFAF7, NFASC, NOVA2, NPHP1, NPHP4, NR5A1, NRIP2, NSUN7, NUDT3, OPN1SW, OPRK1, OR2F1, OR7C1, OR7E19P, OSBPL2, OTUD7B, PACSIN2, PBRM1, PCDHGA8, PDCD5, PDE6A, PDPR,
PDZD7, PES1, PEX1, PHF20, PHF24, PIAS3, PIK3R2, PKD2L2, POU3F3, POU6F2, PPIAL4A, PPP4R2, PRKCG, PRKD1, PRKD3, PRKN, PRPF3, PSG11, PTEN, PTPRT, QARS, QPCTL, RABL3, RAD52, RAD54L2,
RAPSN, RARB, RBM26, RDH8, RECQL5, REN, REPS1, RERE, RFPL1, RFX3, RGS6, RPA4, RPL11, RPL12, RPL13, RPL13A, RPL23A, RPL24, RPL3, RPL30, RPL34, RPL35A, RPL37, RPL4, RPL41,
RPL6, RPL7, RPL7A, RPS13, RPS15, RPS18, RPS24, RPS27, RPS2P45, RPS4X, RXFP3, SAA3P, SART3, SCARB1, SCNN1D, SCUBE3, SH2B2, SLC19A4P, SLC20A2, SLC22A1, SLC28A1, SLC9A3, SMPD2, SNX29P2, SOX12,
SP3P, SPP1, SRSF8, STK38, SUPT7L, SYF2, TACR1, TAP2, TAS2R7, TBC1D29P, TBR1, TBX1, TBX6, TEX41, THAP4, TIMM22, TMEM212, TNIP3, TNP2, TPT1, TRMT9B, TSHZ2, TTC12, TTTY2, UBC,
UBTD1, URB1, USP22, VASH1, WRNIP1, XPA, XPO7, ZBTB7A, ZFHX2, ZFP2, ZIC4, ZKSCAN8, ZNF197, ZNF234, ZNF304, ZNF37BP, ZNF44, ZNF440, ZNF471, ZNF549, ZNF75D, ZNF81, ZNF83, ZP2, ZXDB

Down-regulated or lower (300):
RACGAP1, DCAF17, TPSD1, GPSM2, CLTB, HMCES, WWTR1, TCF3, EPB41L2, SCEL, LRP1B, CERS6, POLQ, INPP1, ADAM30, RRP1, CSTF2T, PIGK, MASP1, GJB1, ZNF688, COQ10B, PSME4, CATSPERB, GNA11,
LMX1B, APH1A, B3GNT2, MBOAT7, DIPK2B, KHK, UBA5, PLPBP, DLD, CEND1, ACOT11, B3GAT1, CLDN15, LMTK2, DMTN, LILRA3, PRPS1L1, UQCRH, FOXN1, ABCD1, CETN1, RGR, CBLN1, GJC2, KCND1,
CENPO, EIF3K, WDR55, TIMM9, SLC25A6, RBMY2FP, THOC1, APBB1, PECR, SMIM8, FGF6, PCNA, CENPI, HNF1A, FANCA, PIDD1, RPLP0, LMAN1L, RND2, NEUROD4, CHRNE, RPS6KA4, ZBTB7B, DSTNP2, TUBBP5,
SMO, CRHR2, SERPINB8, NFKB2, TUBA8, TRPM3, CGRRF1, CACTIN, UBE2A, IL17A, CTDP1, FOXM1, KRT1, VAT1, CEP170B, C3orf36, AKAP3, ACTG1, FRK, LONRF3, PRDM5, GUCA1B, IQSEC2, YIPF1, CMPK1,
UEVLD, IFRD1, LIM2, GCGR, MS4A5, PARP11, KRT35, NR6A1, ADAMTSL4, ASNS, PPDPF, TIAM1, TMC7, GDF15, RESF1, SERGEF, SLC30A5, CGGBP1, IGHG1, UBE2D4, ZNF576, TREH, CTLA4, PICK1, CEP72,
STMN1, NSL1, SLC25A46, TFAP4, YIF1B, PTCD1, MAP3K9, DONSON, PRRG4, ESRRA, STAU2, JAK3, E2F6, PIGH, PRRG2, GAS2L1, RAB3IL1, MED27, OR1A1, MFN1, CENPN, SPAG7, INTS12, NFIL3, WDR25,
MUS81, NECTIN1, RPL36AL, DPF1, NDC1, ICAM1, G6PC2, AIRE, DEF8, ELK4, NCR1, IQCB1, PPP1R2, CD46, RFC4, CRCP, KHSRP, TOP3A, MARK2, CD6, BRF1, LGALSL, TCP11L1, RCBTB1, CCDC28B,
URB2, OR5I1, NCAPH2, HAP1, PLPP3, CCZ1, CLDN11, SLC25A21, PPEF2, PRPS1, CDH20, LUZP4, NUP62, CCDC82, LMNB2, GK, FOXE3, PSMC5, TNFSF8, THAP3, PPY2P, PFKFB2, TRAM1, BTBD3, SGCB,
GLRA1, ABCB6, GLP1R, PRODH2, AMHR2, RAN, INPP5J, EPHA4, PLK4, IL13, NUP85, ICMT, EEF1E1, ADGRG3, CEACAM3, MTMR8, OGG1, TOR1A, RAX, SPEN, PDE4D, MTO1, ZNF267, FMO6P, CADM3,
HTR1D, C9orf40, NHLH1, AP1AR, LLPH, MIS18A, HMGA2, PCDHB1, HIC1, PHAF1, TCP1, IQSEC3, RNASEH2B, CD226, SCML2, SCD5, NCKIPSD, KCNQ4, SF3A3, MYO10, FOXP3, BRPF1, RPAP1, RBBP9, HMOX2,
CD5, GNS, GDAP2, BMP1, SENP5, RPAIN, PFKFB4, WDR4, MUC8, KIR2DL1, KIF2A, DKFZP434A062, DSCC1, SH2D2A, FAM182B, XBP1, GLRX3, ZNF672, UTF1, HNF4A, CFL1, GNL3LP1, E2F1, AARSD1, KSR1,
KCNJ5, IDH1, DGKQ, AKIRIN2-AS1, IL22, RPL13P5, RAD17, LSM5, GTF3A, LOC441601, EIF4EBP2, MRPL58, ALPI, TMEM127, APC2, ADCK2, SLC5A2, H2AX, ANKRD49, SLC41A3, FANCC, MAGEB4, ARMC7, LINC01565, TM7SF3
